# BRD-K28307902_Flutamide_VCAP_6.0_h_28.96_um

Organism: Homo sapiens
Source: Harmonizome dataset LINCS L1000 CMAP Signatures of Differentially Expressed Genes for Small Molecules
Set type: small molecule perturbation
Association: gene-small molecule associations by differential expression of gene following small molecule perturbation
Measurement: gene expression by L1000 assay

Increased expression (25):
- A2M (alpha-2-macroglobulin)
- HMOX1 (heme oxygenase 1)
- DEPP1 (DEPP autophagy regulator 1)
- 1060P11.3
- TRIB1 (tribbles pseudokinase 1)
- IGL (immunoglobulin lambda locus)
- PEG10 (paternally expressed 10)
- PLAGL1 (PLAG1 like zinc finger 1)
- TFPI2 (tissue factor pathway inhibitor 2)
- HES1 (hes family bHLH transcription factor 1)
- CD24 (CD24 molecule)
- ADM (adrenomedullin)
- GNLY (granulysin)
- FOXG1 (forkhead box G1)
- FRZB (frizzled related protein)
- CAST (calpastatin)
- MDFIC (MyoD family inhibitor domain containing)
- CA2 (carbonic anhydrase 2)
- CD36 (CD36 molecule (CD36 blood group))
- CREB3L2 (cAMP responsive element binding protein 3 like 2)
- TLE1 (TLE family member 1, transcriptional corepressor)
- BLNK (B cell linker)
- CAMK2N1 (calcium/calmodulin dependent protein kinase II inhibitor 1)
- MTSS1 (MTSS I-BAR domain containing 1)
- TPM2 (tropomyosin 2)

Decreased expression (34):
- CLTB (clathrin light chain B)
- INSIG1 (insulin induced gene 1)
- SQLE (squalene epoxidase)
- MSMO1 (methylsterol monooxygenase 1)
- MAGEA6 (MAGE family member A6)
- TMEM41B (transmembrane protein 41B)
- SCD (stearoyl-CoA desaturase)
- CYP51A1 (cytochrome P450 family 51 subfamily A member 1)
- KCTD5 (potassium channel tetramerization domain containing 5)
- IL1R2 (interleukin 1 receptor type 2)
- FADS2 (fatty acid desaturase 2)
- TFPI (tissue factor pathway inhibitor)
- MAGEA3 (MAGE family member A3)
- DHCR7 (7-dehydrocholesterol reductase)
- LCN2 (lipocalin 2)
- LSS (lanosterol synthase)
- FADS1 (fatty acid desaturase 1)
- FDFT1 (farnesyl-diphosphate farnesyltransferase 1)
- LPIN1 (lipin 1)
- DHCR24 (24-dehydrocholesterol reductase)
- FDPS (farnesyl diphosphate synthase)
- RRP8 (ribosomal RNA processing 8)
- SCML1 (Scm polycomb group protein like 1)
- LDLR (low density lipoprotein receptor)
- HMGCS1 (3-hydroxy-3-methylglutaryl-CoA synthase 1)
- NSDHL (NAD(P) dependent 3-beta-hydroxysteroid dehydrogenase NSDHL)
- ERG28 (ergosterol biosynthesis 28 homolog)
- CST1 (cystatin SN)
- RDH11 (retinol dehydrogenase 11)
- IDI1 (isopentenyl-diphosphate delta isomerase 1)
- C3 (complement C3)
- HK1 (hexokinase 1)
- PLAT (plasminogen activator, tissue type)
- HMGCR (3-hydroxy-3-methylglutaryl-CoA reductase)
